Organism: Homo sapiens
Source: Enrichr library HDSigDB Human 2021
Set type: gene signatures collected for Huntington's disease research
Resource: https://www.hdinhd.org/

Genes (22):
- AGAP1 (ArfGAP with GTPase domain, ankyrin repeat and PH domain 1)
- CCDC169-SOHLH2 (CCDC169-SOHLH2 readthrough)
- CTAGE1 (cutaneous T cell lymphoma-associated antigen 1)
- CTAGE15 (CTAGE family member 15)
- CTAGE4 (CTAGE family member 4)
- CTAGE6 (CTAGE family member 6)
- CTAGE8 (CTAGE family member 8)
- CTAGE9 (CTAGE family member 9)
- MIA2 (MIA SH3 domain ER export factor 2)
- MT-ND4 (mitochondrially encoded NADH dehydrogenase 4)
- MT-ND4L (mitochondrially encoded NADH 4L dehydrogenase)
- MT-ND5 (mitochondrially encoded NADH dehydrogenase 5)
- MT-ND6 (mitochondrially encoded NADH dehydrogenase 6)
- NEAT1 (nuclear paraspeckle assembly transcript 1)
- POM121 (POM121 transmembrane nucleoporin)
- POM121B (POM121 transmembrane nucleoporin B (pseudogene))
- POM121C (POM121 transmembrane nucleoporin C)
- RPS28 (ribosomal protein S28)
- SNHG5 (small nucleolar RNA host gene 5)
- SOHLH2 (spermatogenesis and oogenesis specific basic helix-loop-helix 2)
- TRIM52 (tripartite motif containing 52)
- XIST (X inactive specific transcript)

Gene list: Genes Up-Regulated In Expression In hESCs With Different Htt CAG Repeat Length GSE66769
Study: GSE66769
